CPC020 PC3 24H-BRD-K75308990-10.0
Homo sapiens, Enrichr library LINCS L1000 Chem Pert

Set type: genes differentially expressed after treatment with a drug or compound
Resource: https://clue.io/

Up-regulated or higher (34):
ATF1, EHMT1, EPS8, EI24, HEATR1, NPAS2, TARBP1, RRAGA, LHX1, DCAF11, ARHGEF3, DYRK2, PMP22, P4HA2, ATP2B1, PNLIPRP2, NRF1, BMP3, TAF6, ANK1, ODR4, APOE, HNRNPH3, BNC2, MCTP1,
CASKIN2, L1CAM, H2BC8, TBC1D1, NOS3, L1TD1, NPBWR2, ACKR4, ATP5F1D

Down-regulated or lower (9):
BABAM2 FOXG1 ATP5F1E CD4 CACNB2 CAPNS1 GAP43 ARMH3 ADRB2
